Set: CPC006 MCF7 24H-mln4924-11.1
Species: Homo sapiens
Database: Enrichr library LINCS L1000 Chem Pert
Set type: genes differentially expressed after treatment with a drug or compound
Resource: https://clue.io/

Up-regulated or higher (140):
- ACAP1 (ArfGAP with coiled-coil, ankyrin repeat and PH domains 1)
- DDB2 (damage specific DNA binding protein 2)
- COPZ1 (coat protein complex I subunit zeta 1)
- ERAL1 (Era like 12S mitochondrial rRNA chaperone 1)
- ETV2 (ETS variant transcription factor 2)
- RABL6 (RAB, member RAS oncogene family like 6)
- EHMT1 (euchromatic histone lysine methyltransferase 1)
- APOE (apolipoprotein E)
- ARHGAP25 (Rho GTPase activating protein 25)
- ABAT (4-aminobutyrate aminotransferase)
- ENC1 (ectodermal-neural cortex 1)
- L1CAM (L1 cell adhesion molecule)
- PKP3 (plakophilin 3)
- ARL4A (ARF like GTPase 4A)
- GHR (growth hormone receptor)
- ARHGAP22 (Rho GTPase activating protein 22)
- PLS1 (plastin 1)
- CA4 (carbonic anhydrase 4)
- VPS50 (VPS50 subunit of EARP/GARPII complex)
- SPACA9 (sperm acrosome associated 9)
- NUP214 (nucleoporin 214)
- ITGB1 (integrin subunit beta 1)
- ACSBG1 (acyl-CoA synthetase bubblegum family member 1)
- ALOX5AP (arachidonate 5-lipoxygenase activating protein)
- PLEC (plectin)
- CARD10 (caspase recruitment domain family member 10)
- REEP5 (receptor accessory protein 5)
- MTMR7 (myotubularin related protein 7)
- G6PC2 (glucose-6-phosphatase catalytic subunit 2)
- NCR3 (natural cytotoxicity triggering receptor 3)
- FOXG1 (forkhead box G1)
- PRR5 (proline rich 5)
- ITGB3 (integrin subunit beta 3)
- IL21R (interleukin 21 receptor)
- SOX11 (SRY-box transcription factor 11)
- ABCA1 (ATP binding cassette subfamily A member 1)
- COLGALT2 (collagen beta(1-O)galactosyltransferase 2)
- PMP22 (peripheral myelin protein 22)
- LOC100499177
- COX5A (cytochrome c oxidase subunit 5A)
- CDKN2D (cyclin dependent kinase inhibitor 2D)
- CGREF1 (cell growth regulator with EF-hand domain 1)
- HDAC6 (histone deacetylase 6)
- MEIS3P1 (Meis homeobox 3 pseudogene 1)
- CCR9 (C-C motif chemokine receptor 9)
- PPIL2 (peptidylprolyl isomerase like 2)
- DHRS9 (dehydrogenase/reductase 9)
- TANK (TRAF family member associated NFKB activator)
- PNMA2 (PNMA family member 2)
- SNHG20 (small nucleolar RNA host gene 20)
- CCDC144A (coiled-coil domain containing 144A)
- GJD2 (gap junction protein delta 2)
- TIMM8A (translocase of inner mitochondrial membrane 8A)
- ANXA2P2 (annexin A2 pseudogene 2)
- ERGIC3 (ERGIC and golgi 3)
- LOC1720
- KBTBD2 (kelch repeat and BTB domain containing 2)
- CHN2 (chimerin 2)
- GNL3L (G protein nucleolar 3 like)
- CDH15 (cadherin 15)
- TP53 (tumor protein p53)
- ALDOB (aldolase, fructose-bisphosphate B)
- ADAM17 (ADAM metallopeptidase domain 17)
- BNC2 (basonuclin zinc finger protein 2)
- ANXA2P1 (annexin A2 pseudogene 1)
- NR2F6 (nuclear receptor subfamily 2 group F member 6)
- CH25H (cholesterol 25-hydroxylase)
- AKIRIN2-AS1
- BLCAP (BLCAP apoptosis inducing factor)
- NPBWR2 (neuropeptides B and W receptor 2)
- NBR1 (NBR1 autophagy cargo receptor)
- AKR1B1 (aldo-keto reductase family 1 member B)
- ADH5 (alcohol dehydrogenase 5 (class III), chi polypeptide)
- CD40 (CD40 molecule)
- CDHR1 (cadherin related family member 1)
- NPR2 (natriuretic peptide receptor 2)
- EIF4E2 (eukaryotic translation initiation factor 4E family member 2)
- BLVRB (biliverdin reductase B)
- MAPRE3 (microtubule associated protein RP/EB family member 3)
- CAPZA2 (capping actin protein of muscle Z-line subunit alpha 2)
- SH3BP5 (SH3 domain binding protein 5)
- TBC1D1 (TBC1 domain family member 1)
- HYMAI (hydatidiform mole associated and imprinted)
- ECI2 (enoyl-CoA delta isomerase 2)
- GTF2H3 (general transcription factor IIH subunit 3)
- ZNF148 (zinc finger protein 148)
- CHD8 (chromodomain helicase DNA binding protein 8)
- DR1 (down-regulator of transcription 1)
- CDH17 (cadherin 17)
- CLN8 (CLN8 transmembrane ER and ERGIC protein)
- PGAM1 (phosphoglycerate mutase 1)
- ITCH (itchy E3 ubiquitin protein ligase)
- HNRNPH3 (heterogeneous nuclear ribonucleoprotein H3)
- CCND1 (cyclin D1)
- GDF10 (growth differentiation factor 10)
- AKR1A1 (aldo-keto reductase family 1 member A1)
- MCTP1 (multiple C2 and transmembrane domain containing 1)
- RPS6KB1 (ribosomal protein S6 kinase B1)
- EDEM3 (ER degradation enhancing alpha-mannosidase like protein 3)
- STXBP1 (syntaxin binding protein 1)
- APBB2 (amyloid beta precursor protein binding family B member 2)
- NUP42 (nucleoporin 42)
- NOX4 (NADPH oxidase 4)
- MBNL2 (muscleblind like splicing regulator 2)
- CAPN10 (calpain 10)
- AHSA1 (activator of HSP90 ATPase activity 1)
- APPBP2 (amyloid beta precursor protein binding protein 2)
- DDX28 (DEAD-box helicase 28)
- MAP2K4 (mitogen-activated protein kinase kinase 4)
- ADIPOR1 (adiponectin receptor 1)
- ARHGAP19 (Rho GTPase activating protein 19)
- HNRNPF (heterogeneous nuclear ribonucleoprotein F)
- NKAPD1 (NKAP domain containing 1)
- IL16 (interleukin 16)
- TMEM59L (transmembrane protein 59 like)
- TLCD3A (TLC domain containing 3A)
- GAPDH (glyceraldehyde-3-phosphate dehydrogenase)
- SYNGR3 (synaptogyrin 3)
- STIMATE (STIM activating enhancer)
- KCNJ12 (potassium inwardly rectifying channel subfamily J member 12)
- ACAA2 (acetyl-CoA acyltransferase 2)
- PLEKHH3 (pleckstrin homology, MyTH4 and FERM domain containing H3)
- HNRNPH2 (heterogeneous nuclear ribonucleoprotein H2)
- ERLIN1 (ER lipid raft associated 1)
- MAP2K2 (mitogen-activated protein kinase kinase 2)
- UBQLN2 (ubiquilin 2)
- ITGB3BP (integrin subunit beta 3 binding protein)
- FBXO24 (F-box protein 24)
- ARPC2 (actin related protein 2/3 complex subunit 2)
- BIRC2 (baculoviral IAP repeat containing 2)
- SLC37A4 (solute carrier family 37 member 4)
- DYNLT1 (dynein light chain Tctex-type 1)
- EPS8 (EGFR pathway substrate 8, signaling adaptor)
- LOXL1 (lysyl oxidase like 1)
- FAIM (Fas apoptotic inhibitory molecule)
- ATP2B3 (ATPase plasma membrane Ca2+ transporting 3)
- ELAVL2 (ELAV like RNA binding protein 2)
- GRN (granulin precursor)
- AASS (aminoadipate-semialdehyde synthase)
- RBMS1 (RNA binding motif single stranded interacting protein 1)

Down-regulated or lower (167):
GRK3 H2AZ2 CGA ASMT ZC2HC1C ATP6V0C CNIH1 TRAPPC6A PRUNE1 BTN3A1 ANKRD36BP2 ELMO1 FBXO11 ADGRB1 LAMP1 SHB TRMT5 WIPF2 ASB1 EVX1 HNRNPC ANKRD13C-DT PIGB IKBKB GPATCH3
TJP1 PPP1R13B CDK16 COL4A3 FBRS PSME2 ANKRD27 LSR PPIA CEBPA AASDHPPT OXCT1 PRKACA AGXT CELA2B BBIP1 ATP2A3 APAF1 TAOK2 CIC DEGS1 GINS3 GAR1 ADO FRAT2
CD4 CD7 CALU GPR37L1 TIMM17B NDUFS2 JUN BABAM2 CD6 PRDX6 GABBR2 ASTN1 THAP11 ITGA7 CLEC5A DPT C2CD2 ALDOC ARL6IP4 FRZB ABCC8 STAT5B ELK4 CLINT1 FBN1
CHIC2 GAS7 CLCNKB ATP6V1D WDR83OS KYAT3 ARHGDIB GAPDH GUCY1A2 COX11 NET1 BAHD1 DAXX CD80 NFIB CACNB2 ABI2 LINC01565 GK ATN1 PMS2P1 DNAJA2 MYL9 CLDN9 FERMT2
UFM1 GPR161 EZR CD47 HGF ALG8 ASB8 NENF SKP1 HROB DENND3 ARMC8 OPTN ATP5MJ COA1 CEP290 CDKL5 APEX1 CD84 CASP10 ADAM5 APPBP2 GFI1B BTF3P11 ADAMTS7
ADK FGB MAPK13 CD86 ETAA1 IKBKE FXYD3 CLCN7 ARAP2 ARHGAP33 CTTN CD3G H2BC5 DSP UTP25 ID2 ABCC6 DNAH17 TBC1D31 EI24 DNAJC4 CDH18 CHD3 CYP1A1 P4HA2
LRRC41 CLSTN3 ACTR5 GABRG2 DIMT1 FGF18 DIAPH1 AAGAB MRM1 NVL DBN1 EFCAB14 GUCA2B MNAT1 ARHGEF10 BAD RPN1
